CPC006 TYKNU 6H-px12-30.0
Homo sapiens, Enrichr library LINCS L1000 Chem Pert

Set type: genes differentially expressed after treatment with a drug or compound
Resource: https://clue.io/

Up-regulated or higher (70):
- NFIL3 (nuclear factor, interleukin 3 regulated)
- DOCK9 (dedicator of cytokinesis 9)
- PMAIP1 (phorbol-12-myristate-13-acetate-induced protein 1)
- C1orf54 (chromosome 1 open reading frame 54)
- PHGDH (phosphoglycerate dehydrogenase)
- NRL (neural retina leucine zipper)
- DTNA (dystrobrevin alpha)
- MAN2B1 (mannosidase alpha class 2B member 1)
- DPT (dermatopontin)
- RRAGA (Ras related GTP binding A)
- FOS (Fos proto-oncogene, AP-1 transcription factor subunit)
- GYG2 (glycogenin 2)
- CAPN3 (calpain 3)
- ST3GAL5 (ST3 beta-galactoside alpha-2,3-sialyltransferase 5)
- ARHGAP28 (Rho GTPase activating protein 28)
- DNAJC9 (DnaJ heat shock protein family (Hsp40) member C9)
- IGHM (immunoglobulin heavy constant mu)
- C5 (complement C5)
- ADCY2 (adenylate cyclase 2)
- ECPAS (Ecm29 proteasome adaptor and scaffold)
- ADAMTS8 (ADAM metallopeptidase with thrombospondin type 1 motif 8)
- CLDN7 (claudin 7)
- ATP6V0A1 (ATPase H+ transporting V0 subunit a1)
- FKBP1A (FKBP prolyl isomerase 1A)
- KIAA0319L (KIAA0319 like)
- TGFB2 (transforming growth factor beta 2)
- CIAO3 (cytosolic iron-sulfur assembly component 3)
- AKR1C1 (aldo-keto reductase family 1 member C1)
- ZNF586 (zinc finger protein 586)
- GYS1 (glycogen synthase 1)
- SYK (spleen associated tyrosine kinase)
- BABAM2 (BRISC and BRCA1 A complex member 2)
- LBR (lamin B receptor)
- TAFAZZIN (tafazzin, phospholipid-lysophospholipid transacylase)
- ARL3 (ARF like GTPase 3)
- HSP90B1 (heat shock protein 90 beta family member 1)
- C11ORF48
- KRIT1 (KRIT1 ankyrin repeat containing)
- HERC6 (HECT and RLD domain containing E3 ubiquitin protein ligase family member 6)
- PTK2B (protein tyrosine kinase 2 beta)
- HSPH1 (heat shock protein family H (Hsp110) member 1)
- CIAPIN1 (cytokine induced apoptosis inhibitor 1)
- EHMT1 (euchromatic histone lysine methyltransferase 1)
- NEU2 (neuraminidase 2)
- AMZ2 (archaelysin family metallopeptidase 2)
- EI24 (EI24 autophagy associated transmembrane protein)
- DDX10 (DEAD-box helicase 10)
- HNF4G (hepatocyte nuclear factor 4 gamma)
- CEP135 (centrosomal protein 135)
- ASMT (acetylserotonin O-methyltransferase)
- FGF5 (fibroblast growth factor 5)
- HEG1 (heart development protein with EGF like domains 1)
- HMBS (hydroxymethylbilane synthase)
- MELK (maternal embryonic leucine zipper kinase)
- CDHR1 (cadherin related family member 1)
- CCL5 (C-C motif chemokine ligand 5)
- ERLIN1 (ER lipid raft associated 1)
- UTP14A (UTP14A small subunit processome component)
- HAVCR1 (hepatitis A virus cellular receptor 1)
- EPHB1 (EPH receptor B1)
- ARPC4 (actin related protein 2/3 complex subunit 4)
- ART1 (ADP-ribosyltransferase 1)
- NMT1 (N-myristoyltransferase 1)
- NTRK2 (neurotrophic receptor tyrosine kinase 2)
- CASS4 (Cas scaffold protein family member 4)
- ZNF512B (zinc finger protein 512B)
- DICER1 (dicer 1, ribonuclease III)
- B3GALT1 (beta-1,3-galactosyltransferase 1)
- MNAT1 (MNAT1 component of CDK activating kinase)
- PRCP (prolylcarboxypeptidase)

Down-regulated or lower (78):
- IDH3A (isocitrate dehydrogenase (NAD(+)) 3 catalytic subunit alpha)
- DHRS9 (dehydrogenase/reductase 9)
- CHCHD7 (coiled-coil-helix-coiled-coil-helix domain containing 7)
- DNASE1L1 (deoxyribonuclease 1 like 1)
- L1CAM (L1 cell adhesion molecule)
- HTR3A (5-hydroxytryptamine receptor 3A)
- PRLH (prolactin releasing hormone)
- NPY (neuropeptide Y)
- RBMS1 (RNA binding motif single stranded interacting protein 1)
- CDC14A (cell division cycle 14A)
- RELB (RELB proto-oncogene, NF-kB subunit)
- P2RY14 (purinergic receptor P2Y14)
- LOC100508797
- KIAA0509
- AOAH (acyloxyacyl hydrolase)
- DNAJC6 (DnaJ heat shock protein family (Hsp40) member C6)
- ASB4 (ankyrin repeat and SOCS box containing 4)
- WSB1 (WD repeat and SOCS box containing 1)
- ATP2A3 (ATPase sarcoplasmic/endoplasmic reticulum Ca2+ transporting 3)
- APOA1 (apolipoprotein A1)
- P2RY2 (purinergic receptor P2Y2)
- BRD3OS (BRD3 opposite strand)
- HNRNPL (heterogeneous nuclear ribonucleoprotein L)
- BAD (BCL2 associated agonist of cell death)
- CHN2 (chimerin 2)
- EDEM1 (ER degradation enhancing alpha-mannosidase like protein 1)
- DIMT1 (DIM1 rRNA methyltransferase and ribosome maturation factor)
- CACNB1 (calcium voltage-gated channel auxiliary subunit beta 1)
- MTMR1 (myotubularin related protein 1)
- PRAF2 (PRA1 domain family member 2)
- HADH (hydroxyacyl-CoA dehydrogenase)
- IL16 (interleukin 16)
- CSF2RA (colony stimulating factor 2 receptor subunit alpha)
- TAF6 (TATA-box binding protein associated factor 6)
- NARS1 (asparaginyl-tRNA synthetase 1)
- COPS7B (COP9 signalosome subunit 7B)
- TM4SF1 (transmembrane 4 L six family member 1)
- RBCK1 (RANBP2-type and C3HC4-type zinc finger containing 1)
- EIF4B (eukaryotic translation initiation factor 4B)
- ABCE1 (ATP binding cassette subfamily E member 1)
- CREBBP (CREB binding lysine acetyltransferase)
- ERG28 (ergosterol biosynthesis 28 homolog)
- ACAA2 (acetyl-CoA acyltransferase 2)
- CXCR5 (C-X-C motif chemokine receptor 5)
- NPHS1 (NPHS1 adhesion molecule, nephrin)
- CPNE3 (copine 3)
- ATP6V0E1 (ATPase H+ transporting V0 subunit e1)
- CRTAP (cartilage associated protein)
- IL13RA1 (interleukin 13 receptor subunit alpha 1)
- PTGDR (prostaglandin D2 receptor)
- NPEPL1 (aminopeptidase like 1)
- DMPK (DM1 protein kinase)
- STX1A (syntaxin 1A)
- COPB2 (coat protein complex I subunit beta 2)
- RREB1 (ras responsive element binding protein 1)
- ATP6V1G1 (ATPase H+ transporting V1 subunit G1)
- PKLR (pyruvate kinase L/R)
- CD7 (CD7 molecule)
- ESR1 (estrogen receptor 1)
- PAFAH1B1 (platelet activating factor acetylhydrolase 1b regulatory subunit 1)
- ITGA6 (integrin subunit alpha 6)
- TCF3 (transcription factor 3)
- HGF (hepatocyte growth factor)
- GNG12 (G protein subunit gamma 12)
- ITCH (itchy E3 ubiquitin protein ligase)
- DTX2 (deltex E3 ubiquitin ligase 2)
- XK (X-linked Kx blood group antigen, Kell and VPS13A binding protein)
- ZNF362 (zinc finger protein 362)
- INPP5B (inositol polyphosphate-5-phosphatase B)
- DNTTIP2 (deoxynucleotidyltransferase terminal interacting protein 2)
- CARD10 (caspase recruitment domain family member 10)
- NALF2 (NALCN channel auxiliary factor 2)
- CTAG2 (cancer/testis antigen 2)
- DEK (DEK proto-oncogene)
- NRG1 (neuregulin 1)
- HUS1 (HUS1 checkpoint clamp component)
- GNPAT (glyceronephosphate O-acyltransferase)
- AAK1 (AP2 associated kinase 1)
